GPR113 knockdown 96h MCF7
Homo sapiens, Enrichr library L1000 Kinase and GPCR Perturbations

Set type: genes differentially expressed after knockdown, knockout, mutation or overexpression of the named gene
Resource: https://clue.io/

Up-regulated or higher (300):
ABCC9, ABCD1, ADAM18, ADRA1D, ADRB2, AGTR1, AIPL1, AKAP4, ALG13, AMBRA1, APOO, ASCC3, ASCL1, ASCL3, ASH1L, ATXN3L, B9D2, BBS9, BMP8B, C4BPA, CA5BP1, CABP2, CACNA1A, CANT1, CARS1,
CASP8, CBX8, CCAR2, CCDC22, CCDC70, CCDC90B, CCL25, CCNA1, CCZ1, CD209, CD84, CDH20, CDX4, CEP152, CEP43, CHD1L, CHRM3, CLDN18, CLEC3B, CMA1, CNOT2, CNTN1, COQ8B, CRACDL, CRYGA,
CRYZ, CTAG2, CTAGE11P, DCLK2, DDX4, DDX49, DEFA6, DGUOK, DLGAP1, DLK2, DNAJC12, DNM2, DPY19L1P1, DUSP21, DUX4L8, DYNLT3, EIF2B5, EIF3I, EIF3M, EMX1, EPB41L4A-DT, ERCC2, ESRRG, ETV2, FDFT1,
FGF21, FGF8, FOSL2, FOXD3, FPGT, GALR2, GAS8-AS1, GCHFR, GFRA2, GNRH2, GOLGA6A, GOT1, GPATCH8, GPER1, GPKOW, GPR135, GPR68, GRIN2B, GRK1, GRK4, GSTM5, GUCA1A, GUCY2F, H1-1, H2AC18,
H2AP, H2BC12, H2BC13, H4C7, HCG9, HCRTR1, HES2, HGH1, HINFP, HLA-DRB4, HMGN5, HOXA5, HOXD9, HR44, HRC, HSPA9, HTR1A, IBA57, IFT74, IGFALS, IGLL1, IGSF9B, INO80D, IQCH, IQCK,
IZUMO4, KCNA3, KCNH1, KCNQ1DN, KCNQ4, KHDC4, KHDRBS2, KIR2DL3, KIT, KLHL35, KLRF1, KPNA2, KRT19P2, KRTAP2-4, KRTAP4-7, LCN1, LCOR, LGALS13, LGI2, LOC100130354, LOC100130741, LOC100131532, LOC100506168, LOC100507424, LOC220077,
LRIT1, LRRC14, LRRTM2, MACF1, MAFK, MAML3, MAP3K19, MARK2, MAU2, MCF2, MED16, MED24, MEF2D, MEOX1, MEX3D, MGAT5, MGC12488, MGC2889, MIA, MIP, MPC2, MRNIP, MRPL40, MTG1, MTMR8,
MTSS2, MYRF, NAA11, NCOR1, NEU3, NFRKB, NOS1, NOTCH3, NOVA2, NPEPL1, NPFFR1, NPR1, NPRL3, NRXN1, OPA3, OPN1SW, OR10J1, OR11A1, OR2F1, P2RX3, PAGE1, PARG, PCDHA5, PGK2, PHF21A,
PI4K2A, PITX3, PLEKHA8P1, PNMT, PPY2P, PRDM5, PRKCG, PRKCZ, PRLR, RFX1, RNF113A, RNF17, RORA, RPL23, RPL7, RPS2P45, RPS3A, RREB1, RS1, RTCA, RXYLT1, SAFB, SAP30L, SCIN, SCNN1D,
SENP2, SIRPB1, SIT1, SLAMF1, SLC13A1, SLC18A3, SLC24A2, SLC25A17, SLC25A30, SLC26A1, SLC38A12, SLC5A12, SLC6A7, SLC7A4, SMIM14, SMR3A, SOCS7, SP4, ST8SIA2, STEEP1, SUSD6, SYNGR1, TAF1D, TAF7L, TAS2R13,
TBR1, TDRD3, TEX11, THAP3, THRB, TIAM2, TLE6, TNXB, TOMM22, TONSL, TP53AIP1, TPH1, TPPP, TRAV8-3, TREH, TRIM27, TRMT13, TRMT9B, TRPM1, TRPV5, TSPYL1, TTBK2, USP2, USP53, UTP14A,
VPREB1, VPS11, VPS33B, WDR25, WDR44, WIF1, WRNIP1, XPNPEP3, YY2, ZBTB14, ZBTB33, ZBTB7B, ZC3H7B, ZFAND6, ZIM2, ZMAT5, ZNF207, ZNF224, ZNF343, ZNF35, ZNF41, ZNF451, ZNF696, ZNRF4, ZXDC

Down-regulated or lower (300):
ACOT11, ADGRA2, ADH5, ADRA1A, AGFG1, AGPAT4, AHNAK2, AKAP10, AKAP13, ALDOAP2, ALDOC, AMD1, AMPD3, AMT, ANKRD34C, AP3B1, APEX1, ARHGEF2, ATAD3A, ATG9A, B3GNT3, BAG6, BDH1, BMP2K, BPNT1,
BTD, BTN2A3P, C1QL1, C8A, C8B, CADM4, CAPN10, CASKIN2, CASP8AP2, CBLC, CCNB1IP1, CCNT2, CDH8, CDKN2B, CDR2, CELA3A, CEMIP2, CENPF, CEP85, CERT1, CFAP74, CHMP4A, CHST10, CLIP1, CNN2,
COPS6, CPS1-IT1, CRYBA1, CSRP1, CTAGE9, CTCF, CTNNAL1, CXADR, CXCL2, CYP20A1, CYP2B6, CYP2B7P, CYP2C9, CYTH3, DACH1, DCTN5, DLD, DMTN, DNM1, DOCK6, DRG1, DUSP14, DYRK1A, EFS, ENTPD3,
ESD, ESRP1, F10, F2RL3, FAM186A, FAM66D, FANCG, FBXO40, FEN1, FGF5, FHL3, FKRP, FNDC4, FOXE3, FZD5, GINS1, GLTP, GNGT1, GNL3LP1, GP6, GPR75, GTF3C3, HDGFL3, HERC3, HOMER2,
HOXA11, HYDIN, IFNA10, IFNA14, IFNA4, IFNA7, IL2, IL4, IMPG1, INPP5E, IRGQ, ISCA1, ITGB1BP2, ITGB5, ITIH4, KCNAB1, KCNJ9, KCNK5, KLC2, KLF11, KPNA3, L1CAM, LARP4B, LHX5, LINC00574,
LMAN1L, LOC100131510, LOC441601, LOC51145, LOC79999, LRRC41, LRRC75B, LRRFIP2, MAGEB1, MAGT1, MAP4K2, MAP4K5, MAP7D1, MASP2, MAST2, MBL2, MCM3AP, ME2, MEG3, MERTK, MICALL2, MKS1, MLEC, MORC3, MOSPD2,
MPHOSPH9, MPP3, MTERF4, MVB12B, MXD1, N4BP2L2-IT2, NAB1, NCKIPSD, NDUFA3, NECTIN3, NFIL3, NFKB2, NIN, NIPBL, NIT2, NOP14-AS1, NOX3, NPDC1, NSUN7, NT5DC2, NT5M, NTSR1, NUFIP1, NUP205, NYNRIN,
OR1A1, OR5I1, PAQR6, PARD3, PARP2, PCDHGA11, PDE1C, PDE9A, PDIA4, PDXDC1, PGRMC1, PHLPP1, PHOX2B, PIGP, PIP5K1B, PLLP, PLSCR1, PNLIP, PNLIPRP1, PNN, PPIL2, PPP1R14D, PPP1R16B, PPP2R5A, PPP2R5E,
PRKCD, PRKRA, PRO2012, PRSS1, PRSS23, PRUNE1, PSMB4, PSMC3, PSME1, PSMG2, PTGS2, PTPA, RAD54B, RASA1, RBM28, RDH16, REM1, RFX3, RND3, RNF186, RNF41, RPA2, RPIA, RPL13, RPS20,
S100A4, SARDH, SCUBE3, SEMA3C, SETD4, SETD5, SGCB, SHMT2, SHPK, SLC10A3, SLC11A2, SLC12A9, SLC1A6, SLC35E1, SLF2, SMAD4, SMARCAL1, SMYD5, SNRNP27, SOCS3, SORBS3, SOS2, SPACA1, SRD5A1, SRSF5,
STAT5B, STK25, SUPT20H, SUPT6H, SUSD5, SVIL, TAAR2, TBC1D17, TBC1D8, TCF3, TEX10, TEX12, TFEB, TFF1, TGFA, THEMIS2, TIMM9, TIPRL, TLE1, TMED10, TMEM109, TMSB15A, TNFRSF11A, TNFSF18, TRABD,
TRAF2, TRAM2, TRIM9, TRIP4, TSG101, TTLL4, TTTY14, TUBA8, TWF2, UBL4A, URB2, URGCP, USP39, USP49, UTY, VIPR1, WASL, WDR33, WDR45B, YIPF2, ZMYM4, ZNF277, ZNF747, ZNF780B, ZSWIM1
